# CX3CL1

Organism: Homo sapiens
Source: Harmonizome dataset CM4AI KOLF21J CRISPRi Gene Perturbation Atlas
Set type: gene perturbation
Association: gene-gene perturbation associations by differential expression of gene A following perturbation of gene B
Measurement: gene expression by RNA-seq

chemokine (C-X3-C motif) ligand 1.  (NCBI Entrez Gene Database, 6376)

Increased expression (231):
CLEC12A, RASSF10, IL5RA, AADACL4, MBD3L3, SSMEM1, SIGLEC5, ARSF, OTUD6A, ADGB, TOMM20L, SERPINE3, PDYN, LAX1, FAM167A, AKAP14, GPR162, CELF6, PLIN1, RSPH6A, SPINK4, FGL2, TRPV6, GUCY2D, OR7A17,
NMUR1, SLC22A9, HES2, ARSH, FAM161B, PODN, SPDEF, OR5A2, KRTAP13-4, ITIH2, SPACA7, HMX1, DPPA3, S100A1, PNOC, SPINK14, HBM, MANEAL, MMP20, MMP27, CPLX4, IRX4, LINC02268, SPRR2F, SPRR2E,
SLC2A2, PROC, BDKRB1, HSPA6, DOK7, DOK2, XKR3, KRT86, SOHLH1, MCHR1, CPNE8-AS1, REELD1, NHERF4, LOC124903372, ELOA2, PLAAT4, SMIM33, PLG, PCDHGA9, LTK, ACE2, C6, RLBP1, RGS9BP, ARHGDIB,
P2RY6, CATSPERT, SIX2, FOLR1, CD6, LILRA4, PTPRQ, IRF5, TNFRSF19, C9, C1QTNF9, ARHGEF38, SLAMF6, TPTE, TLR7, SCRT2, ZIC4, FCGR2B, LRRD1, SPINT4, SHISA8, ANKRD55, C18orf63, SHOX2, SMIM22,
GBA3, ZNF679, OR13A1, HEMGN, MORN5, TBC1D28, ALOX15B, C5AR2, TECRL, NUTM2B, GPR61, ITGB7, CERKL, BTNL3, CHI3L2, HRCT1, SNX31, CD52, CD5L, TTC16, RNASE11, CHIT1, CYP1A1, CTAGE4, CRYBB3,
ITGA11, AQP6, IL19, SPANXN4, POU3F3, MYLK2, OR4M2, CLCA4, TEX29, FLRT3, TMEM45B, PTPN7, GPRC5A, ANGPTL3, HLA-DQA1, TGM3, C10orf105, ZPLD1, RERGL, KCNJ11, BTG4, AKR7A3, AMER2, PF4V1, PIK3C2G,
ICAM2, NPAS4, ADCY4, SLC36A2, TRIM7, CST4, SYNE2, EMILIN1, LIME1, GPBP1, GPHRB, DHRS1, ARHGDIG, ZNF507, TSGA10, PTCD2, TUBE1, MB21D2, NODAL, RLN2, GDPD3, PTX3, HEPHL1, PDCD1LG2, SPMIP11,
SMCR8, CCDC9, EIF3M, LMNTD2, GPSM1, THRB, TMUB1, CDH7, TGM2, BET1, AKR1C1, NOL8, CDYL, ZFPM2, NFRKB, CTSK, DNHD1, CD109, DDX19B, GATC, PDE5A, APLF, FANCF, TYW5, DAXX,
RMDN3, SCOC, HESX1, MED31, FANCI, PRKD3, ZNF148, SSPN, EYA4, ABTB2, PIWIL2, XKRX, DNAJB11, LRRC23, BTN3A1, NDUFB7, CRYBG1, KCTD13, SH3KBP1, SENP6, C2orf42, CEP85, NAP1L5, PHACTR2, TMEM91,
ZNF668, TRIOBP, ALDH1A1, DENND6A, ATL2, ZNF638

Decreased expression (97):
- ERMP1 (endoplasmic reticulum metallopeptidase 1)
- MC1R (melanocortin 1 receptor)
- ATP6V1G2 (ATPase H+ transporting V1 subunit G2)
- LYSMD2 (LysM domain containing 2)
- PABPC4L (poly(A) binding protein cytoplasmic 4 like)
- GNPDA2 (glucosamine-6-phosphate deaminase 2)
- EFNA5 (ephrin A5)
- CDNF (cerebral dopamine neurotrophic factor)
- MMP3 (matrix metallopeptidase 3)
- EEF1AKMT3 (EEF1A lysine methyltransferase 3)
- GRAMD1A (GRAM domain containing 1A)
- SGCG (sarcoglycan gamma)
- RPRM (reprimo, TP53 dependent G2 arrest mediator homolog)
- GJB5 (gap junction protein beta 5)
- CCDC38 (coiled-coil domain containing 38)
- ACKR3 (atypical chemokine receptor 3)
- AQP1 (aquaporin 1 (Colton blood group))
- PCDHB13 (protocadherin beta 13)
- MAPK8IP2 (mitogen-activated protein kinase 8 interacting protein 2)
- MICAL2 (microtubule associated monooxygenase, calponin and LIM domain containing 2)
- ZNF285 (zinc finger protein 285)
- OR10A2 (olfactory receptor family 10 subfamily A member 2)
- KIF19 (kinesin family member 19)
- OR6B1 (olfactory receptor family 6 subfamily B member 1)
- AFP (alpha fetoprotein)
- AZGP1 (alpha-2-glycoprotein 1, zinc-binding)
- KLK4 (kallikrein related peptidase 4)
- TMEM139 (transmembrane protein 139)
- KCNN4 (potassium calcium-activated channel subfamily N member 4)
- SFRP5 (secreted frizzled related protein 5)
- KLK5 (kallikrein related peptidase 5)
- SVOP (SV2 related protein)
- DND1 (DND microRNA-mediated repression inhibitor 1)
- H3-7 (H3.7 histone (putative))
- GABRR1 (gamma-aminobutyric acid type A receptor subunit rho1)
- KCND3 (potassium voltage-gated channel subfamily D member 3)
- CYS1 (cystin 1)
- ALDH3B1 (aldehyde dehydrogenase 3 family member B1)
- ZAR1L (zygote arrest 1 like)
- DNAH12 (dynein axonemal heavy chain 12)
- OPRK1 (opioid receptor kappa 1)
- PLN (phospholamban)
- TIGD3 (tigger transposable element derived 3)
- ALX4 (ALX homeobox 4)
- TREH (trehalase)
- ZNF593 (zinc finger protein 593)
- HGF (hepatocyte growth factor)
- IDS (iduronate 2-sulfatase)
- CNN1 (calponin 1)
- PAIP2 (poly(A) binding protein interacting protein 2)
- SIAE (sialic acid acetylesterase)
- PIK3R2 (phosphoinositide-3-kinase regulatory subunit 2)
- ACTR3 (actin related protein 3)
- H4C11 (H4 clustered histone 11)
- PTGES3L (prostaglandin E synthase 3 like)
- SYNGR3 (synaptogyrin 3)
- ARHGEF17 (Rho guanine nucleotide exchange factor 17)
- MFGE8 (milk fat globule EGF and factor V/VIII domain containing)
- KHDRBS1 (KH RNA binding domain containing, signal transduction associated 1)
- SF3B3 (splicing factor 3b subunit 3)
- PREX1 (phosphatidylinositol-3,4,5-trisphosphate dependent Rac exchange factor 1)
- POLR2J (RNA polymerase II subunit J)
- RASA1 (RAS p21 protein activator 1)
- SOX10 (SRY-box transcription factor 10)
- PDGFRA (platelet derived growth factor receptor alpha)
- RPUSD2 (RNA pseudouridine synthase domain containing 2)
- RAI2 (retinoic acid induced 2)
- HSF5 (heat shock transcription factor 5)
- ARPC5 (actin related protein 2/3 complex subunit 5)
- DUSP6 (dual specificity phosphatase 6)
- CUL7 (cullin 7)
- EIF4G2 (eukaryotic translation initiation factor 4 gamma 2)
- TDRKH (tudor and KH domain containing)
- GHITM (growth hormone inducible transmembrane protein)
- HSPA8 (heat shock protein family A (Hsp70) member 8)
- SEMA4B (semaphorin 4B)
- CLTRN (collectrin, amino acid transport regulator)
- RPL22L1 (ribosomal protein L22 like 1)
- C6orf163 (chromosome 6 open reading frame 163)
- HSBP1L1 (heat shock factor binding protein 1 like 1)
- EIF5 (eukaryotic translation initiation factor 5)
- RET (ret proto-oncogene)
- PDLIM7 (PDZ and LIM domain 7)
- NCKAP5L (NCK associated protein 5 like)
- RCOR2 (REST corepressor 2)
- SHQ1 (SHQ1, H/ACA ribonucleoprotein assembly factor)
- FEZF1 (FEZ family zinc finger 1)
- ATP13A1 (ATPase 13A1)
- PRCD (photoreceptor disc component)
- ELP1 (elongator acetyltransferase complex subunit 1)
- LYPLA2 (lysophospholipase 2)
- CACFD1 (calcium channel flower domain containing 1)
- GPALPP1 (GPALPP motifs containing 1)
- CCNF (cyclin F)
- CHCHD3 (coiled-coil-helix-coiled-coil-helix domain containing 3)
- TPST2 (tyrosylprotein sulfotransferase 2)
- ST8SIA6 (ST8 alpha-N-acetyl-neuraminide alpha-2,8-sialyltransferase 6)
